Tolcapone_SNU-423
Homo sapiens, Harmonizome dataset Tahoe Therapeutics Tahoe 100M Perturbation Atlas

Tolcapone perturbation in SNU-423 cell line (Tahoe Therapeutics)

Set type: drug perturbation
Association: gene-drug perturbation associations by differential expression of gene following drug perturbation
Measurement: gene expression by RNA-seq

Increased expression (100):
HDAC9, BICC1, FRMD4A, KYNU, ZSWIM6, COL6A3, EXT1, EPAS1, ZBTB38, INTS6, ETS1, RNF213, VCL, SMAD3, GPC6, HIVEP2, SEPTIN9, IMMP2L, AKAP12, ZMIZ1, TRIO, HMGA2, ATP2B1, ABL2, SCD,
TBC1D8, TGM2, SMYD3, VEGFA, KCNMA1, ATXN1, DUSP10, NHS, TNS3, HERC4, LAMC1, RAD51B, FNIP1, IGFN1, WWOX, IL1RAPL1, JMJD1C, FHIT, SHB, IRAK2, IQCJ-SCHIP1, MAGI2, PPFIBP1, MYOF, CPEB4,
TLE4, SOX9, FMN1, DUSP5, FNDC3B, NEDD4L, PMEPA1, EGFR, VCAN, RUNX1, MBNL1, RAB7A, PDE10A, TIMP2, CORO1C, ZHX2, SIPA1L1, SLC39A11, RND3, FBXL7, BCAR3, LOXL2, PDLIM5, ITGA2, MBD5,
NR3C1, KSR1, PCLO, EFNA5, TMEM132D, CCNL1, FNIP2, RASAL2, FBXO32, GLIS3, EPC2, PTPRK, SPOCK1, UTRN, AGAP1, TUT7, ZFYVE16, FER, TIAM2, UBASH3B, VTI1A, SMURF2, SLC4A7, SMAD2, RALGAPA2

Decreased expression (100):
VIM, GAPDH, HLA-B, HSP90B1, HSP90AB1, UBC, PTMA, IER3, PGK1, TPT1, RPS27A, CANX, SPARC, ENO1, AHNAK, ZNF292, HSPA5, TMSB10, ITGB1, LDHA, HLA-E, CALR, NPM1, NAMPT, EEF2,
ELL2, ARL6IP1, PABPC1, ZMYND8, MXI1, ADM, ANXA2, RPS3, RPS24, NAP1L1, RPL23, KDM3A, COL1A1, CD44, EIF1, KPNB1, MT2A, TPM4, TOP2A, SOD2, FN1, MARCKS, IGFBP3, P4HA1, RBPJ,
B2M, RPS8, FTL, GOLGA4, OGA, PNRC1, WDFY1, WSB1, JUN, ERO1A, RTN4, ARRDC3, STC1, RAI14, SLC38A1, P4HA2, BTG1, RAI1, SDC4, BNIP3, SEPTIN7, ANLN, RPS13, GNAS, NUCKS1,
HIF1A, SRGN, RPL37A, LRRFIP1, MATR3, DDIT4, UGCG, RPLP2, NDRG1, CSDE1, NT5C2, RPL36A, CALU, COL1A2, THBS1, RACK1, KHDRBS1, P4HB, FAM162A, ARL4C, PCBP2, NPEPPS, RPS12, POFUT4, PJA2
